MT1M
Homo sapiens, Harmonizome dataset LINCS L1000 CMAP CRISPR Knockout Consensus Signatures

metallothionein 1M. This gene encodes a member of the metallothionein superfamily, type 1 family. Metallothioneins have a high content of cysteine residues that bind various heavy metals. These genes are transcriptionally regulated by both heavy metals and glucocorticoids. [provided by RefSeq, Oct 2011] (NCBI Entrez Gene Database, 4499)

Link: https://ncbi.nlm.nih.gov/gene/4499
Set type: gene perturbation
Association: gene-gene associations by differential expression of gene A following perturbation of gene B
Measurement: gene expression by L1000 assay

Increased expression (249):
CDCA4, STAT3, DEFB1, PAK1, LCN2, S100A9, SSBP2, PDZK1IP1, SLPI, RNF167, CRISP3, PLBD1, NVL, GPNMB, CLEC2B, IFRD2, AFP, BRD4, QPRT, IDH2, CD40, LRRFIP1, GPC3, HP, RIPK4,
ATP1A1, MUC16, MEIS2, ASRGL1, TFPI2, HMGA1, CPVL, RRS1, PRKCD, CLTB, SFRP1, INAVA, HOXB2, NELL2, ENC1, NUDT9, GARS1, CP, FGG, RRAGD, MPZL2, CLDN10, CDA, SERPINA1, FOLR1,
COL6A2, CCND1, OGDHL, AMDHD2, AKAP8, CXCL14, BEX4, SORL1, CAMP, MSLN, XPO7, TMEM45A, ETFB, NOP16, CCNE1, RNF130, KAZN, FXYD2, ORM1, SDC2, PLK2, ST6GAL1, EYA2, FOLR3, DNMT3A,
GFUS, CRABP2, KRAS, GALNT14, TACSTD2, CA2, DUSP9, ALDH3B2, CRYM, KRT16, COL6A1, PSMF1, IFITM3, POU2AF1, NHS, APOA1, TULP3, WFDC2, FAM120A, EIF6, LYPD1, MLF2, TUBA4A, LEPROT, SERPINA5,
SST, SLC43A3, H1-2, COL1A2, RBM47, MSRB1, CPE, ALB, GRB7, RAB5C, KLK8, SC5D, OXA1L, CD27, NIBAN1, TNFSF14, SERINC5, FKBP1A, DEGS1, HLA-DQA1, SQSTM1, MAL, FDPS, VNN1, ATP6V1B1,
MOXD1, BMP2, IMPA2, CTSV, VNN2, S100A7, TNFRSF10B, CSNK2A1, S100A12, FCN1, CNIH4, RNF44, DAXX, MECOM, TFAP2C, SNRPB, FRMD4A, PPP1R1A, MYBL2, TMBIM1, LGALS2, FOXC1, GAS7, MAGEA3, FUS,
ZNF395, MAST3, ISYNA1, CTDSPL, ENO2, INPP5A, SPON1, LRIG1, LARP1, FCGR2B, EFNA5, DPYD, CDH16, ANXA11, GAB2, GSTP1, GNL3, CCL20, IVNS1ABP, MMD, UBQLN2, MMP9, KLK11, SLIT2, GAS6,
RAB17, POLR2D, BCAT2, LMO2, ZDHHC6, NDN, SKIC2, JCHAIN, FOXG1, KCTD12, PIK3CD, FGB, TTLL4, UBE2E3, FRZB, CHD4, LOXL1, PI3, HNRNPAB, UMOD, MBOAT7, STEAP1B, UROD, PARD3, MUC4,
ACP3, IL6R, PRKACB, WNT5B, SLC22A8, ZNF232, RHCG, TJP3, KLK7, DDX41, ATP5MJ, NARF, SELENBP1, RYBP, HERPUD1, NFE2, CHST11, MAFB, NPR1, LIMD2, AAMDC, PLA2G4A, CFI, APOA2, PLTP,
FRMD4B, CTSA, RNF2, ALDOA, C2, MGAT4B, FCGR2A, S100A2, HIGD2A, TOMM40, IGLL1, WDR26, CLNS1A, TEX10, LIMK2, RETREG1, COPA, WNK1, CCDC47, HDLBP, LPAR6, IRF3, NRGN, CYTH2

Decreased expression (250):
TIMM22, TFF3, IFI6, AGR2, TFF1, IFI27, MYBPC1, PAN2, APOD, ISG15, SRC, ADIRF, WDR7, AREG, SERPINB5, LSM5, GPX2, HPGD, SLC12A2, TSPAN7, TCN1, AGTR1, SYNM, CLU, TTN,
ABCC3, DKK1, ALDH1A1, NRCAM, CEACAM5, CPA3, MTCL1, CFD, AMIGO2, NNMT, EEF1A2, LY6E, MYOT, NPR3, CST3, FABP4, MMP12, IGFBP4, SLC27A2, IFI44L, BANK1, SCGB2A2, CDH17, ASNS, PBX1,
NTRK2, NEBL, MYOF, HSPB8, PUF60, OAS2, PLCB4, ALDH3A1, CKM, LBH, MAP7, SLCO1B3, ME1, IFIT1, DNAJC12, RTN2, TMEM14A, CXCL13, PLA2G2A, NEDD9, SRGN, KDM5D, SPTBN1, LXN, CHAC1,
KRT20, ZBTB18, SCD5, MT1M, TNNC1, TTC39A, LGR5, TSPAN13, LDB3, CSF2RB, VWF, HEPH, OAS1, MAB21L2, LGALS13, ATP1A2, CSRP3, GRK5, SLC39A6, MYL1, MXRA7, CYP1A2, SYT1, MX1, MARCKSL1,
ACTA1, HERC6, PLSCR1, PMP22, CD163, MYB, IRF9, KLHL41, MLPH, PDLIM5, TMEM100, SCN3A, PDLIM3, EIF1AY, CEMIP, MB, PCDH9, AZGP1, PTP4A2, PXMP2, ATP10B, UST, FSTL1, TNNT1, MYL2,
SSR3, GSAP, CD55, IFIT5, CTNNB1, DUSP5, SLN, SLC5A6, EFEMP1, IL33, RCAN1, LGALS1, KANK1, REG3A, IKBKE, TRIM16, LRP4, ACTN2, SELE, DPY19L1, ALCAM, ACYP2, ELAPOR1, AKR1C3, SAMD4A,
ACTA2, TIMP4, SPARCL1, CRIP1, DDAH1, OAS3, TBX3, AKAP12, SPINK4, DTNA, GAPDH, PPARG, CASQ2, ELF5, TPM3, ID4, TP63, AQP1, GPM6A, GPA33, ID2, SLC26A3, TNNC2, CYP1A1, SCRG1,
RRAGA, ADORA2B, NOTCH2NLA, LRRN3, RUNDC3B, FKBP3, NES, PMP2, MYH2, WFDC1, TXLNA, IMPA1, METRN, WSB1, PFDN4, SLC16A4, LMOD1, ADGRF5, TIMP3, NR2C1, SMPX, CD320, MNAT1, CHIC2, R3HDM2,
ACKR1, PTPRN2, PLEKHF2, ATP8A1, MACF1, GSTA4, TXNIP, IFI35, SIGLEC15, TXNL1, OPN3, CD1B, LGALS4, ARL6IP1, GREB1, AHI1, NPY1R, KRT81, CALB2, DDX60, TIMP1, USH1C, HSD11B1, SPRED2, DST,
APOLD1, CCNA2, PLSCR4, CDO1, SRPX, EFR3A, SH3BGR, NID2, MEG3, MYOZ1, ANXA6, AVL9, CD1E, BDNF, ZNF652, THBS4, UPK1A, GALNT7, TNC, TNS3, KLHDC2, DDX3Y, TCAF1, TRIM9, RARRES1
